Organism: Homo sapiens
Source: Harmonizome dataset LINCS L1000 CMAP CRISPR Knockout Consensus Signatures
Set type: gene perturbation
Association: gene-gene associations by differential expression of gene A following perturbation of gene B
Measurement: gene expression by L1000 assay

Increased expression (248):
RNASE1, MAP7, ADIRF, PPP3CA, CYP4B1, ARPP19, CD40, CPA3, FABP5, ANOS1, RGCC, HPGD, BMP4, CXCL14, GJA1, LSM5, CHN1, GNAI1, C1QB, IFI27, CADM1, ALOX5, NEBL, IGFBP2, JCHAIN,
NFATC3, NNMT, CCL13, FKBP1B, MAGEA3, ENPP2, FRZB, EGFL6, VPS72, CCL18, FABP4, SLC39A8, TBX3, PMP22, TBL1XR1, TGM2, ARHGAP29, CD36, DAAM2, RAB21, COL4A5, NDNF, CFH, AQP3, ALDH1A1,
HBB, SPON1, TPD52, HCRT, DPYSL2, ARNT2, CTSK, RIN2, CDC42EP3, RPS6KA2, ARL4A, C1QA, VCAM1, PLTP, MMP2, ALCAM, RAPGEF5, P2RY14, QPCT, TMSB15A, MECOM, LAMA5, PDLIM1, HOXD1, ZNF652,
LPAR1, PAFAH1B1, CETN2, CD163, PCP4, IFT57, SCGB1A1, CELSR1, SSBP2, BTBD3, LUM, MYO5C, AKR1C3, POLE2, TCF12, AQP1, MEIS1, PFDN4, SQLE, APOD, PIR, SPP1, TXN, PAPSS1, REG3A,
SRGN, S100A2, TPSAB1, ZDHHC11, CTSC, UXT, ADARB1, SLC6A8, HOXB2, FOXF1, CBX1, RAB11A, MAGEB2, MAD2L1, DOCK4, FGFR2, FZD10, REXO2, S100A10, TGFBI, SPON2, SFTPC, ADGRF5, ENPP4, CEP15,
PTGS2, TRAF5, ABCG1, UTP18, DNAAF2, PRKAR1A, ACP5, DKK1, PLA2G7, CKS1B, UBE2N, CDK19, MFAP2, AHR, SNAI2, AGPAT5, CD52, PPA2, ACSL5, AMZ2, CNN3, SAP30, PLCB1, PLA1A, CLIC5,
FASN, LIMCH1, SYT1, VWF, CXCL6, LANCL1, NETO2, TMEM100, FGF13, PIK3C2B, PBX1, HOXB7, GZMA, TCIM, CSTF2T, PTGER4, SH3BGRL, CFD, HOXA5, SEMA6A, ID1, ADGRG2, HS2ST1, TXLNA, SEPTIN11,
ILF2, DDX3X, TMEM106B, ST6GALNAC5, MUC16, PNOC, SMAD6, SLC34A2, TFAP2A, ANXA4, SIK1, LGALS1, CCNF, EFR3A, SDC3, RAD51AP1, DUSP11, IL13RA2, MCTP2, PALLD, OSR2, KANK2, MRPL9, LPCAT1, CD9,
DESI1, CXCL9, ST6GALNAC2, PDE10A, MSMB, RAB38, FKBP4, CD209, MAN1A1, RGS2, PEX2, ARIH1, ARHGAP5, TUBA1A, MAPK1, LOXL1, KCNJ2, TOB1, FCGR2B, SOCS5, DEFA5, DHX40, GALC, DMBT1, SH3BP4,
KIF20A, AASDHPPT, PPARG, MNAT1, TCF4, GUCY1A1, GUSBP3, PTPN13, TPRKB, HSD17B4, CXCL10, BTG3, SPARCL1, TPPP3, MYO1D, RALGAPA1, CPB1, CDH11, ACACA, EIF4G1, ABCC4, PRR15L, VCPKMT

Decreased expression (248):
LTF, PADI2, S100A7, FABP7, PEG3, PDZK1IP1, CRYAB, CLTB, CXCL12, AK4, EIF5A, SFRP1, TNFAIP3, SERPINA3, ASCL1, TIMM22, DIRAS3, MVP, NRN1, CCL20, LCN2, ETFB, CEBPA, ZIC1, MT1HL1,
AZGP1, OPHN1, EIF5, PI3, F3, IFRD2, SLC4A4, SERPINB2, TNIP1, TIMM17B, GLDC, MT1H, PLIN3, CX3CR1, LGALS13, CYBA, BEX1, S100A12, SERPINB8, SELENOW, PITX3, PMP2, ERP29, ACOX2, SLC39A14,
RFC2, C3, IL7R, PLAUR, KCNJ16, S100A9, LGALS3BP, HAMP, AKIRIN1, CDA, CXCL8, PRKACA, HAL, RCAN1, GUCY2C, ZNF91, ACAA1, HLA-B, IFITM2, CDH2, MT2A, AFP, CORO1A, JMJD6, APOA1,
HACD1, ARID4A, PLOD2, SLPI, ADD3, BMP2, TGFA, DENND2B, P3H2, CD177, GFPT2, S100A8, ABAT, ELOVL2, ALDOA, SLC5A6, ZDHHC7, LAT2, CLEC11A, RASGRP1, GADD45B, SATB2, IFITM3, IPO13, H2BC12,
TPM4, CDKN1A, IL1RN, APOA2, ITGB2, ILK, PNMA2, TNFRSF12A, ZBTB38, HOMER3, NOL3, SLC2A3, FAXDC2, HMGCL, TCTN2, HLA-F, AHSG, FGF1, PDE8B, FLNB, ATP1A1, SULT1A2, MAL, MT1G, NOSIP,
PLAAT4, CALCA, IRF1, LIPG, MRPL23, GPX3, IL6ST, FOXG1, ZYX, MT1F, IKZF1, P2RX4, BSG, IL6R, GAP43, TXNIP, TCEAL2, ALB, NT5E, GPER1, EGR3, MT1X, DLK1, PLP1, ARHGAP26,
MYBL2, CRABP1, APOC2, ARHGEF6, DDX11, HLA-C, MCM2, NUDT9, EEIG1, VAMP2, ATP2B4, TMEM255A, ERAP2, TNFSF4, COX4I1, SFRP4, AP1S2, OXTR, EIF4EBP1, ANK2, HLA-E, THBS4, TMED9, CAPG, MAN1C1,
NQO1, TYRO3, FUS, IKBKE, DNTT, ANKRD13C-DT, LILRA2, NR1H2, KLK12, SALL1, VLDLR, RETREG1, CAPN3, CFI, SARS1, FST, SRPX, ATF3, ATP1B2, ARG1, ITIH2, CDH1, CNPY3, TMOD1, CEMIP,
SULT1A1, ANGPTL4, SERPINA5, YIPF5, COG4, GPSM3, GRAMD2B, IFRD1, PINK1, MTCH1, KLF2, AGT, SCD5, PIK3CB, GDPD5, KLK10, KLHDC8A, AKR1B10, RASSF1, PRSS8, COQ8A, GBP1, SERPINB1, H2AC6, IER2,
QPRT, TMBIM1, RGS20, AZU1, PPP1R1A, DSP, BCL11B, ID4, LYRM4, RAB27A, ADGRE1, SOX10, SLC67A1, CDV3, IFITM1, IL2RG, DENND5A, STEAP3, PCYOX1, SPRR2B, DNAJA3, SLC25A36, ASH2L

Gene list: EDIL3
EGF-like repeats and discoidin I-like domains 3. The protein encoded by this gene is an integrin ligand. It plays an important role in mediating angiogenesis and may be important in vessel wall remodeling and development. It also influences endothelial cell behavior. [provided by RefSeq, Jul 2008] (NCBI Entrez Gene Database, 10085)
Link: https://ncbi.nlm.nih.gov/gene/10085
